Organism: Rattus norvegicus
Source: Enrichr library DrugMatrix
Set type: genes differentially expressed in rat or human cells and tissues after a compound
Resource: https://ntp.niehs.nih.gov/drugmatrix/

Up-regulated or higher (311):
Acaa2, Acsm2, Adora3, Adss2, Aif1, Aifm1, Akap4, Akr1d1, Alb, Aldh3a2, Aldh6a1, Anxa5, Aox1, Apoa1, Apoa5, Apoc1, Arf4, Arhgap8, Atp5mc2, Atp5mc3, Atp5pb, Atp5po, Atraid, B3GNT1, Babam2,
Banf1, Barhl1, Bsg, Btg2, Bzw1, C17h6orf62-ps1, C18h18orf32, C1galt1c1, C1qa, C1qb, C1qc, C1s, C2, C4bpa, C5l1, C9, Calm2, Canx, Ccl6, Cd14, Cd1d1, Cd53, Cd63, Cd74, Cdh1,
Cdh17, Cdkn1a, Ceacam9, Cept1, Cfap20, Cfl1, Chka, Churc1, Clcn1, Clec4a3, Clpx, Clu, Cnn3, Col6a1, Col6a3, Comt, Cox14, Cp, Cr1l, Crem, Cstb, Cth, Ctsc, Ctss, Cyb5a,
Cyp1a1, Cyp1a2, Cyp2a2, Cyp2c22, Cyp3a18, Cyp3a23-3a1, Cyp51, Depp1, Dpp4, Dram2, Dstn, Dusp2, Dusp3, Dusp7, Ebp, Ebpl, Ece1, Eef1b2, Eif2s2, Enc1, Enpp3, Epb41l5, Ephx1, Erlin1, Ets2,
Fads1, Fez2, Fkbp11, Fmo3, Fmo5, Gchfr, Gdi2, Glod5, Gnb1, Gnpnat1, Gpha2, Grpel1, Gstm1, Gtf2h5, Hadh, Hadhb, Havcr1, Hhex, HIAT1, Hmga2, Hmgcs1, Hmgn1, Hnrnpk, Hprt1, Hrg,
Hsbp1, Hsd17b6, HSD3B, Hspe1, Icam1, Ifrd1, Immt, Inhbe, Inpp5b, Insig2, Kcna2, Klf6, Klf9, Pnp, Kmo, Lage3, Lamp1, Laptm4b, Lcn2, Ldha, Lmbrd1, LOC100910973, LOC120101643, LOC120102456, Lsr,
Ltap1, Lurap1l, Mag, Magt1, Mal2, Manba, Mgp, Mif, Mmp15, Mmp2, Mpdu1, Mrpl17, Mrps12, Mrps23, Msmo1, Myadm, Myh9, Napa, Ndel1, Ndfip1, Ndufb11, Net1, Nfe2l2, Ninj1, Nlgn2,
Nme3, Npc2, Npm1, Nptxr, Orm1, P4hb, Pabir1, Palmd, Parp16, Pawr, Pbld1, Pcbp1, Pcca, Pccb, Pck1, Pcolce, Pdia5, Pdlim1, Pecr, Perp, Pfdn1, Pgam1, Pgap6, Pgcka1, Pgrmc1,
Phlda3, Pigr, Pkdcc, Pla1a, Plbd2, Plin3, Plpp2, Pnrc1, Pold4, Pon2, Popdc2, Ppp2cb, Prpsap2, Psma5, Psma6, Psmb10, Psmb9, Rab11a, Rab38, Rab5if, Rack1, Rad23b, Rcl1, Retsat, RGD1309362,
RGD1561181, Rhoa, Rhoc, Rita1, Rnase4, Rnaset2, Rnf139, Rpl10a, Rpl12, Rpl32, Rps10, Rps11, Rps17, Rps19, Rps20, Rps3a, Rpsa, Rrp7a, RT1-Da, RT1-DMb, S100a16, S100b, Sap30bp, Sc5d, Sec11a,
Sec22b, Selenof, Selenoh, Selenop, Selenow, Serpina3n, Serpina7, Slc34a2, Slc40a1, Slc4a4, Slc7a12, Slk, Slpi, Smim14, Snw1, Sorbs2, Sptbn1, Sqor, St3gal6, Stap2, Stat3, Stmn1, Stradb, Sub1, Tacr1,
Tagln2, Taldo1, Tbca, Tcp1, Tgif1, Tjp1, Tln2, Tm4sf4, Tmed10, Tmed2, Tmed7, Tmem14c, Tmem176a, Tmem183a, Tmem256, Tmem50a, Tmt1a, Tnfrsf12a, Tpm4, Tprg1l, Tsc22d3, Txn1, Tyrobp, Ubl3, UGT1A6,
Uso1, Uxt, Vamp2, Vdac3, Vmp1, Vps51, Wdr83os, Yipf1, Ywhah, Zfand6, Zfyve21

Down-regulated or lower (289):
Acy1, Xpo7, Marchf6, Sod1, Cpb2, Ndufs7, Vtn, Dgat2, Apoa2, Serpina10, Katnbl1, Irf7, Hao2, Azgp1, Tfrc, Cyp2c11, Msrb1, Mgst1, Asgr2, Asgr1, Ppp1cc, Tmcc2, Psme4, Acadl, Erp29,
Mogs, Mtarc2, Aspg, Acp2, Ghdc, Egfr, Abcc6, Usp38, Cope, Vegfa, Stac3, Serpind1, Mgat4b, Cavin3, Faap24, Tmem97, Ppcs, Rnls, Serpina3c, Tpt1, Ldhal1, Glul, Cyp2e1, Upb1, Plac8,
Ugdh, Dnajc3, Mfsd2a, Psmg1, Eef2, Jade1, Acly, Isca2, Prlr, Hp, Anxa1, Plg, Stt3b, Map2k5, Fasn, Psmc4, Slc37a4, Snrnp25, Hal, Sult1a1, Cox7b, Ugp2, Dhtkd1, Echdc2, Cycs,
Hspa5, Stat2, Tmem223, Lypla1, Lrpprc, Dcxr, Ppif, Gnmt, RGD1564906, Slc27a2, Reep6, Psmc2, Kynu, Samm50, Fahd1, Haao, Fth1, Ier2, S100a9, Serpina3m, Lamtor2, Cmtr1, Gckr, Ahcy, Cyp2f4,
Vamp4, Wbp1l, Fmo1, Serping1, Prdx4, Prkd3, Mrps5, Ndufb8, Scp2, Pdia3, Slc25a25, Dhrs3, Gamt, Serpini2, Ndufb10, Swi5, SULT1C1, Smad5, Osgin1, F10, Cox18, Nipsnap1, Fabp1, Ftcd, Nit2,
Prdx1, Acadm, Pemt, Gc, Oas1k, Acaa1b, Vkorc1, Mat1a, Rbis, Fetub, Enpep, Sars1, Rpl10, Rpl6, Plpp3, Cyp4f6, Rdh7, Sccpdh, Acsl1, Itih3, Gsta2, Spp2, Kctd6, Ephx2, Avpr1a,
Abi1, Rida, Atp5mc1, Crym, Psma4, Psmb3, Asic3, Ivd, Ddx1, Sephs2, Abat, Tsc22d1, Gadd45a, Abcc2, Ang, Ppp1r3c, Ndufv2, Enpp2, Shmt2, Ung, Lman1, Arap1, Adipor2, Slc10a1, Pitpnb,
Hacl1, Copb2, Ccdc47, Sult2a1, RGD1565889, Rps6, Gbe1, Slc38a3, Gclc, Grhpr, Fahd2a, Zdhhc16, Aadat, Masp2, Pacc1, Alas2, Hsd17b10, Hsd17b2, Atp5mf, Ugt2b15, Zfp36l1, Acads, Sdf2l1, Cideb, Prg2,
Fh, Lias, Nrep, Cox5a, Fzd5, G6pc1, Mvd, Prodh2, Akr1a1, Srd5a1, Echdc1, Atp5f1a, Ethe1, Pxmp4, Psmb7, Urod, Plk2, Pah, Abcb11, Acox1, Etfb, Gtf2b, Amacr, Btf3, Sdc2,
Cisd1, Ufsp2, Lyz2, Khk, Mrps24, Fbp1, Sdhb, Cdo1, Lrp1, Ppdpf, Ibsp, Akr1c14, Bckdhb, Furin, Tmem150a, Zfp260, Cyp7a1, Dio1, Apoe, Nr0b2, Eif5, Dapk1, Acadvl, Mpc1, Cxcl12,
Rbp1, Sert1, Pdia4, Ca3, Zeb1, Cyp2c6, Mbl1, Bcas2, A2m, Cmpk1, Mtarc1, Alad, Sds, Mfn2, Adh1c, Prph, Gclm, Fabp7, Bola1, Fam98a, Chchd3, Gspt1, G0s2, Trnt1, Apcs,
Tat, Ndufb7, C1h11orf98, Slc22a7, Usp18, Mrps35, Pklr, Otc, Sult1e1, Slc22a1, Rsad2, Sigmar1, Tst, Rpl23

Gene list: 1-Naphthyl Isothiocyanate-15 mg/kg in Corn Oil-Rat-Liver-5d
